# Generalised Pustular Psoriasis Individuals GSE123786 1

Organism: Homo sapiens
Source: Enrichr library RNAseq Automatic GEO Signatures Human
Set type: genes differentially expressed between conditions of a GEO RNA-seq study

Up-regulated or higher (250):
WHR1, NUCB1, G0S2, SLC22A16, KCND1, TAP1, BTNL8, NCF1B, TRIM69, EPSTI1, KIR2DL2, WASH2P, ISG20, TRIM38, FPR1, OGFR, IFITM1, SMTNL1, TRIM21, SCO2, H4C14, RBCK1, SLC16A3, TREM1, SIRPD,
PUSL1, RNPEP, KCNQ1, SPATA2L, DDX60L, CATIP, CHMP5, MYADM, PARP9, STX11, TMEM140, PLXDC2, MTRNR2L1, ARMC12, FCGR1CP, DRC8, UPB1, RP11-305M3.2, MYH7B, ELL, BANP, NMRK1, QTGAL, RARA, TRAFD1,
P2RY14, SEMA4B, MX2, TRIM34, CCDC88B, HEBP2, ZFYVE27, SNAI3, DNAAF11, SLC15A3, PARP10, ADAR, CACFD1, CYP27A1, UBE2D1, IQCE, PLAUR, TDRD7, STAT2, EPAS1, LRG1, APOL1, LTB4R, OAS1, BTN2A1,
LILRA5, DGAT1, APOL6, AP5B1, MAPRE3, CD300A, POLD3, SIPA1L1, IFI35, LXN, FANCA, CLEC4E, ARSA, CASP1, BST2, KLRC1, NOD2, HSD17B11, GPR108, DOK1, CDT1, PDCD1LG2, MPZL1, CEBPB, MTCH1,
CTNNA1, IFI6, MTRNR2L12, CCR1, SAT1, ANKRD22, OASL, DUSP1, FCGR3B, VAMP5, RHBDF2, CDK11A, SIRT7, TSPAN4, RAB11FIP1, RNF112, ACOT9, PLSCR1, ABHD16A, ATF3, SLC7A7, MCL1, ABHD4, KATNB1, PTPN3,
PSMB8, CD274, ATG2A, LOXL3, PIGY, GBP1, IRF2, LRRC70, GLUL, GSDMD, DISC1, ERGIC1, CHRNA10, ARHGAP19, ADAMTSL4, ISG15, GLIS2, EEPD1, NMI, FAM156B, IRF9, SLC31A2, H4C8, ZBP1, HIP1,
FCGR1BP, SLC6A20, C16orf54, HELZ2, ARRDC3, ASL, IRF1, SECTM1, AMT, FCGR2B, FTH1P8, MAP3K11, FBXO6, DHRSX, SERPING1, CFAP119, TPCN2, HSH2D, SLC49A3, SQOR, TSC22D3, SHISA5, TAGLN2, VPS9D1, CFAP45,
LLNLR-271C9.1, MICALL2, FCGR1A, CPD, CEACAM1, DNASE1L2, CYREN, SHC4, DEF6, APOL2, UNC93B1, THEMIS2, UNC119, TGFA, CD101, PML, TCIRG1, PSMB9, PSMB3, BATF2, GBP5, GALNT3, GTPBP1, PSME1, CASP8,
IRAG1, RERE, GBP2, RIPK3, ALPK1, BCL3, FAS, EIF2AK2, SOCS1, CIMAP1B, AC008984.7, LOC102724594, DTX3L, LIMK1, TNFAIP6, IFITM3, PLK3, FRAT1, CEBPD, ASPRV1, IFIT2, B4GALT5, CCDC17, STAT1, PGAP6,
CMTM7, MXD1, F2RL1, IRF7, ITPK1, ARHGEF40, ATG4B, ERICH1, RP11-298I3.5, RGL3, RNF31, INKA2, REC8, PPT1, PPP1R15A, RELT, PILRA, UBE2L6, ADGRE5, CTSB, FOS, IFIT3, HCG27, ZNF487, SLCO3A1

Down-regulated or lower (250):
PURA KAT14 ZNF418 TADA2A TTBK2 CADM1 KRT72 FASTKD3 POLR1G TRO GUSBP1 SDAD1 PCYOX1 THUMPD3 NOL10 NELL2 PLPP1 TGFBRAP1 TRIM37 ZNF529 ATXN10 DIS3 COPB1 AC068533.7 RP11-1023L17.1
RIMBP3B SLC35A3 SPON1 ZNF599 FRG1CP KRABD2 MBIP NDUFAF4 CD8A TRGV10 CNN3 ZNF10 GPRASP3 TPRG1 LRRC8D NAA25 GPRASP2 ZBTB14 ANKEF1 REV1 TRNT1 JADE3 LRIG2 RHOBTB3 FAT4
ANTXRLP1 TRAV29DV5 ZNF202 NUP155 ANKRD40 MPP2 SNPH CENPS ARHGAP32 FASLG TAFA1 HECTD2 FANCB WNT16 ARSK ZRANB3 BEND3P1 RALA GNPTAB LIMA1 PLEKHA1 HDAC9 P2RY10 AK5 NEMP2
MIR9-1HG FAM229B RRP7BP C3orf18 ZNF491 TMEM135 CYP46A1 TTC19 ARL2BP EMP1 IGFBP3 ZNF22 TRIAP1 ZCCHC18 ZNF514 RRP15 FRA10AC1 FHIT KRR1 PAQR8 NAA15 ZW10 ZC3H6 ZNF835 EFHB
CLECL1 SLC25A51 TRBV21-1 CIB2 PCMTD2 PDXDC1 WDR3 TASP1 XPOT ABCE1 NPIPA5 SCLY RAPH1 QSER1 ACKR3 ALDH1B1 DTWD2 ZNF16 BCL2 TEAD2 GORAB TM4SF19 PANK3 SNTB1 TBC1D4
RASGRF1 KIF3A MID2 URB2 RP11-366M4.11 ATP6V0A2 RHOBTB2 GTF2I SLC16A10 FIGNL1 ZNF510 SBDSP1 NOP14 RPL23AP82 NFATC3 AL356053.1 KRT73 TANGO6 TRAV12-1 ZFP69 POP1 CCDC163 LNPEP TCAF1 TMEM97
FEM1B LRP6 POLR1F AL354822.1 HBS1L NUCKS1 HAS3 LYAR ZFP30 CD83 PLAG1 ENPP4 FAM20B PTCH1 IARS2 WDR36 CHML RP11-704M14.2 ZNF585B TMEM67 AKT3 RAB4B-EGLN2 ZSCAN22 NBR2 GCLC
PALS1 FBLN2 IL24 TRAV14DV4 CD3G ZC3H12B PDPR ZNF699 FEZ1 RAD1 USP44 PALS2 DDX11L2 SERF1A TIMM10B MYB NBEAL1 CARNS1 PRKD3 PRRT1 LL22NC03-24A12.9 TTC3P1 MTIF2 DDX21 GZMK
LINC02210 ANKRD46 MLF1 GALNT12 PDIK1L ZNF235 ZNF597 PEG10 STARD7 TRGV4 LRATD2 DARS2 ZNF721 FAM167A NUP107 FLNB SLC4A4 TRAV12-2 ZNF365 PIGW CELSR3 LRRCC1 RPL23AP7 PREPL PAK1IP1
SPN CARNMT1 COX18 NRCAM RP11-50E11.2 HUS1 FCMR FGD6 AFG2A SOX7 TMEM204 CNKSR2 POGLUT1 CYP51A1 CDK6 TRGV3 MMP28 CD24 NUP54 DSC1 HERC2 KPNA3 FGFR1 BMPR1A CRTAM

Study: GSE123786
